Organism: Homo sapiens
Source: Enrichr library LINCS L1000 Chem Pert
Set type: genes differentially expressed after treatment with a drug or compound
Resource: https://clue.io/

Up-regulated or higher (60):
- NPRL3 (NPR3 like, GATOR1 complex subunit)
- RAB11FIP2 (RAB11 family interacting protein 2)
- HNF4A (hepatocyte nuclear factor 4 alpha)
- IFT122 (intraflagellar transport 122)
- PDE4DIP (phosphodiesterase 4D interacting protein)
- ANGPT2 (angiopoietin 2)
- ADCY2 (adenylate cyclase 2)
- ASGR2 (asialoglycoprotein receptor 2)
- CHAC1 (ChaC glutathione specific gamma-glutamylcyclotransferase 1)
- PPIA (peptidylprolyl isomerase A)
- APOC4 (apolipoprotein C4)
- TBC1D1 (TBC1 domain family member 1)
- MYO1F (myosin IF)
- TAF1A (TATA-box binding protein associated factor, RNA polymerase I subunit A)
- ADARB1 (adenosine deaminase RNA specific B1)
- ADRA1A (adrenoceptor alpha 1A)
- CPSF7 (cleavage and polyadenylation specific factor 7)
- ZNF629 (zinc finger protein 629)
- FGA (fibrinogen alpha chain)
- ZNF83 (zinc finger protein 83)
- MPZL1 (myelin protein zero like 1)
- MPP3 (MAGUK p55 scaffold protein 3)
- CEP104 (centrosomal protein 104)
- EAPP (E2F associated phosphoprotein)
- ZNF821 (zinc finger protein 821)
- POLR2K (RNA polymerase II, I and III subunit K)
- IER3IP1 (immediate early response 3 interacting protein 1)
- NR3C1 (nuclear receptor subfamily 3 group C member 1)
- NRG1 (neuregulin 1)
- NRXN2 (neurexin 2)
- ADGRG1 (adhesion G protein-coupled receptor G1)
- FLJ42627 (uncharacterized LOC645644)
- HNRNPA3 (heterogeneous nuclear ribonucleoprotein A3)
- HMOX1 (heme oxygenase 1)
- ARHGAP19 (Rho GTPase activating protein 19)
- IKZF1 (IKAROS family zinc finger 1)
- ECPAS (Ecm29 proteasome adaptor and scaffold)
- HUNK (hormonally up-regulated Neu-associated kinase)
- IL16 (interleukin 16)
- CDH3 (cadherin 3)
- ATP6V1E1 (ATPase H+ transporting V1 subunit E1)
- ID4 (inhibitor of DNA binding 4)
- PRKD3 (protein kinase D3)
- LPCAT4 (lysophosphatidylcholine acyltransferase 4)
- TCF20 (transcription factor 20)
- LOC440434
- GAS2 (growth arrest specific 2)
- UBR7 (ubiquitin protein ligase E3 component n-recognin 7)
- ATP6V0E1 (ATPase H+ transporting V0 subunit e1)
- ZBTB24 (zinc finger and BTB domain containing 24)
- BRCA2 (BRCA2 DNA repair associated)
- L1CAM (L1 cell adhesion molecule)
- GNL3L (G protein nucleolar 3 like)
- CCND2 (cyclin D2)
- BBS4 (Bardet-Biedl syndrome 4)
- CHML (CHM like Rab escort protein)
- ARHGAP33 (Rho GTPase activating protein 33)
- DLX5 (distal-less homeobox 5)
- CACYBP (calcyclin binding protein)
- HBB (hemoglobin subunit beta)

Down-regulated or lower (89):
- ABCG1 (ATP binding cassette subfamily G member 1)
- ACTC1 (actin alpha cardiac muscle 1)
- ADSS2 (adenylosuccinate synthase 2)
- AGL (amylo-alpha-1,6-glucosidase and 4-alpha-glucanotransferase)
- AGRN (agrin)
- ALDH9A1 (aldehyde dehydrogenase 9 family member A1)
- ALDOA (aldolase, fructose-bisphosphate A)
- APBA1 (amyloid beta precursor protein binding family A member 1)
- APOOL (apolipoprotein O like)
- ARFRP1 (ARF related protein 1)
- ASS1 (argininosuccinate synthase 1)
- ATP6V1C1 (ATPase H+ transporting V1 subunit C1)
- ATP9B (ATPase phospholipid transporting 9B)
- BAHD1 (bromo adjacent homology domain containing 1)
- BCL6 (BCL6 transcription repressor)
- BCLAF1 (BCL2 associated transcription factor 1)
- C6orf47 (chromosome 6 open reading frame 47)
- CAPN10 (calpain 10)
- CASP2 (caspase 2)
- CCNB1 (cyclin B1)
- CDADC1 (cytidine and dCMP deaminase domain containing 1)
- CHRNG (cholinergic receptor nicotinic gamma subunit)
- CLEC1B (C-type lectin domain family 1 member B)
- CLEC2B (C-type lectin domain family 2 member B)
- CLN8 (CLN8 transmembrane ER and ERGIC protein)
- COPS7A (COP9 signalosome subunit 7A)
- COPS8 (COP9 signalosome subunit 8)
- CSTF1 (cleavage stimulation factor subunit 1)
- CTAGE1 (cutaneous T cell lymphoma-associated antigen 1)
- CYP51A1 (cytochrome P450 family 51 subfamily A member 1)
- DDX60 (DExD/H-box helicase 60)
- DENND3 (DENN domain containing 3)
- DHX29 (DExH-box helicase 29)
- DNAJC4 (DnaJ heat shock protein family (Hsp40) member C4)
- DOCK6 (dedicator of cytokinesis 6)
- DUT (deoxyuridine triphosphatase)
- DYNLL1 (dynein light chain LC8-type 1)
- DYRK1B (dual specificity tyrosine phosphorylation regulated kinase 1B)
- EHD1 (EH domain containing 1)
- EPHA3 (EPH receptor A3)
- EXT2 (exostosin glycosyltransferase 2)
- FAM163A (family with sequence similarity 163 member A)
- FMO2 (flavin containing dimethylaniline monoxygenase 2)
- FPGS (folylpolyglutamate synthase)
- GABRR2 (gamma-aminobutyric acid type A receptor subunit rho2)
- GAL (galanin and GMAP prepropeptide)
- GATA3 (GATA binding protein 3)
- GFI1B (growth factor independent 1B transcriptional repressor)
- H2BC8 (H2B clustered histone 8)
- HFE (homeostatic iron regulator)
- IL13RA1 (interleukin 13 receptor subunit alpha 1)
- IMPG2 (interphotoreceptor matrix proteoglycan 2)
- ITCH (itchy E3 ubiquitin protein ligase)
- KEAP1 (kelch like ECH associated protein 1)
- KIF20A (kinesin family member 20A)
- LSR (lipolysis stimulated lipoprotein receptor)
- MICALL1 (MICAL like 1)
- MTCL1 (microtubule crosslinking factor 1)
- NALF2 (NALCN channel auxiliary factor 2)
- NR0B2 (nuclear receptor subfamily 0 group B member 2)
- NTRK2 (neurotrophic receptor tyrosine kinase 2)
- OPLAH (5-oxoprolinase, ATP-hydrolysing)
- OXCT1 (3-oxoacid CoA-transferase 1)
- PEA15 (proliferation and apoptosis adaptor protein 15)
- PIN1 (peptidylprolyl cis/trans isomerase, NIMA-interacting 1)
- PODNL1 (podocan like 1)
- PPP1R7 (protein phosphatase 1 regulatory subunit 7)
- PRKACA (protein kinase cAMP-activated catalytic subunit alpha)
- PTCRA (pre T cell antigen receptor alpha)
- PTMA (prothymosin alpha)
- PYCR1 (pyrroline-5-carboxylate reductase 1)
- RHOV (ras homolog family member V)
- RNH1 (ribonuclease/angiogenin inhibitor 1)
- RPIA (ribose 5-phosphate isomerase A)
- SLC14A2 (solute carrier family 14 member 2)
- TICAM1 (TIR domain containing adaptor molecule 1)
- TJP1 (tight junction protein 1)
- TMEM109 (transmembrane protein 109)
- TSPAN6 (tetraspanin 6)
- UBE3C (ubiquitin protein ligase E3C)
- ZNF783 (zinc finger protein 783)
- ZNF787 (zinc finger protein 787)
- ZNF79 (zinc finger protein 79)
- ZNHIT2 (zinc finger HIT-type containing 2)
- ZNHIT3 (zinc finger HIT-type containing 3)
- ZNHIT6 (zinc finger HIT-type containing 6)
- ZSCAN5A (zinc finger and SCAN domain containing 5A)
- ZWILCH (zwilch kinetochore protein)
- ZXDC (ZXD family zinc finger C)

Gene list: CPC006 SKM1 6H-2,4-dideoxy-dc-45-a2-0.63
